Organism: Homo sapiens
Source: Enrichr library LINCS L1000 Chem Pert
Set type: genes differentially expressed after treatment with a drug or compound
Resource: https://clue.io/

Up-regulated or higher (9):
DDB2, PSMB8, PLXNC1, SOX9, ZMAT3, RPS27L, RTN1, CTBP2, DEGS1

Down-regulated or lower (3):
- ACTA1 (actin alpha 1, skeletal muscle)
- KRAS (KRas proto-oncogene, GTPase)
- PKM (pyruvate kinase M1/2)

Gene set: LJP008 A549 24H-CX-5461-0.12
